# ifosfamide-5805

Organism: Homo sapiens
Source: Harmonizome dataset CMAP Signatures of Differentially Expressed Genes for Small Molecules
Set type: small molecule perturbation
Association: gene-small molecule associations by differential expression of gene following small molecule perturbation
Measurement: gene expression by microarray

Increased expression (98):
A4GNT, ACSS3, ACTA2, ADAP2, ALDH1L1, ALPK1, ANP32A-IT1, ARMCX2, BCL2L11, BTN3A1, CACNA2D2, CEACAM1, CEBPA, CLDN17, CORO2B, COX6A2, CRISP2, CST4, CYP2C9, CYP39A1, DAGLA, DENND3, DZIP1, EBF2, EMC1,
EPS8L3, ERG28, FAM30A, GATA3, GPATCH4, GRIP2, GRK3, GTF2A1, HOXB2, IGFBP7, IL12RB2, IL1R2, IL1RN, IL2RB, IRF5, ITGA2B, JUND, KCNA10, KDM4B, KLK2, KRT17, KSR1, LOX, MAP3K7CL, MX2,
MYO9B, NAA60, NCOR2, NKAIN1, OPRPN, PAIP2B, PAX2, PEX16, PIP, PKNOX2, PLIN2, PLK4, PRB1, PSD4, PTGDS, RBPMS, REEP1, RFX2, RSU1, RTCA, RUNX1, SAYSD1, SEMA6D, SERPINB13, SERPINB9,
SEZ6L, SKIL, SLA, SLC68A1, SOX21, SPACA9, SRRT, STAB1, STUM, TACR1, TAGLN3, TBC1D2B, TBX2, TFIP11, TLR4, TM4SF4, TP63, TUBA3C, U2AF2, WHRN, WNT3, ZER1, ZNF529

Decreased expression (99):
- AGPAT4 (1-acylglycerol-3-phosphate O-acyltransferase 4)
- ALDH4A1 (aldehyde dehydrogenase 4 family member A1)
- ARHGEF17 (Rho guanine nucleotide exchange factor 17)
- ARHGEF28 (Rho guanine nucleotide exchange factor 28)
- ASPSCR1 (ASPSCR1 tether for SLC2A4, UBX domain containing)
- ATP10D (ATPase phospholipid transporting 10D (putative))
- B3GNT3 (UDP-GlcNAc:betaGal beta-1,3-N-acetylglucosaminyltransferase 3)
- BBC3 (BCL2 binding component 3)
- BEX4 (brain expressed X-linked 4)
- C1QTNF3 (C1q and TNF related 3)
- C1RL (complement C1r subcomponent like)
- CBX4 (chromobox 4)
- CCDC106 (coiled-coil domain containing 106)
- CFAP45 (cilia and flagella associated protein 45)
- CHEK2 (checkpoint kinase 2)
- CNIH3 (cornichon family AMPA receptor auxiliary protein 3)
- CRY2 (cryptochrome circadian regulator 2)
- DZANK1 (double zinc ribbon and ankyrin repeat domains 1)
- EXOC6B (exocyst complex component 6B)
- FAM86C1P (family with sequence similarity 86 member C1, pseudogene)
- FARP2 (FERM, ARH/RhoGEF and pleckstrin domain protein 2)
- FBXL15 (F-box and leucine rich repeat protein 15)
- FGF23 (fibroblast growth factor 23)
- FKBP10 (FKBP prolyl isomerase 10)
- FKBP5 (FKBP prolyl isomerase 5)
- FMO4 (flavin containing dimethylaniline monoxygenase 4)
- FOXC1 (forkhead box C1)
- H1-3 (H1.3 linker histone, cluster member)
- H2AC13 (H2A clustered histone 13)
- HIVEP3 (HIVEP zinc finger 3)
- HOXC10 (homeobox C10)
- HSF2BP (heat shock transcription factor 2 binding protein)
- IDI2-AS1 (IDI2 antisense RNA 1)
- IL1RAPL2 (interleukin 1 receptor accessory protein like 2)
- KCNJ8 (potassium inwardly rectifying channel subfamily J member 8)
- KCNMB4 (potassium calcium-activated channel subfamily M regulatory beta subunit 4)
- KDM8 (lysine demethylase 8 (putative))
- KIF13B (kinesin family member 13B)
- KLHL28 (kelch like family member 28)
- LAX1 (lymphocyte transmembrane adaptor 1)
- LIG4 (DNA ligase 4)
- LLPH (LLP homolog, long-term synaptic facilitation factor)
- LMO7 (LIM domain 7)
- LOC100287590
- LRP3 (LDL receptor related protein 3)
- LRRK1 (leucine rich repeat kinase 1)
- MANBA (mannosidase beta)
- MFHAS1 (multifunctional ROCO family signaling regulator 1)
- MVD (mevalonate diphosphate decarboxylase)
- MX1 (MX dynamin like GTPase 1)
- MYLIP (myosin regulatory light chain interacting protein)
- NOTCH1 (notch receptor 1)
- NPM3 (nucleophosmin/nucleoplasmin 3)
- NT5C (5', 3'-nucleotidase, cytosolic)
- OR3A3 (olfactory receptor family 3 subfamily A member 3)
- P2RY6 (pyrimidinergic receptor P2Y6)
- PAQR5 (progestin and adipoQ receptor family member 5)
- PCBP4 (poly(rC) binding protein 4)
- PDPR (pyruvate dehydrogenase phosphatase regulatory subunit)
- PHEX (phosphate regulating endopeptidase X-linked)
- PIGQ (phosphatidylinositol glycan anchor biosynthesis class Q)
- PIGZ (phosphatidylinositol glycan anchor biosynthesis class Z (Gwada blood group))
- PLAAT4 (phospholipase A and acyltransferase 4)
- PLAC8 (placenta associated 8)
- PLEKHF1 (pleckstrin homology and FYVE domain containing 1)
- PRR4 (proline rich 4)
- PRSS8 (serine protease 8)
- PSG4 (pregnancy specific beta-1-glycoprotein 4)
- PTPRH (protein tyrosine phosphatase receptor type H)
- PXMP4 (peroxisomal membrane protein 4)
- R3HCC1L (R3H domain and coiled-coil containing 1 like)
- RNF125 (ring finger protein 125)
- RNPEPL1 (arginyl aminopeptidase like 1)
- RPL13P5 (ribosomal protein L13 pseudogene 5)
- S100A3 (S100 calcium binding protein A3)
- SAMSN1 (SAM domain, SH3 domain and nuclear localization signals 1)
- SCARA3 (scavenger receptor class A member 3)
- SELL (selectin L)
- SERPINI1 (serpin family I member 1)
- SHPK (sedoheptulokinase)
- SLC22A4 (solute carrier family 22 member 4)
- SLC9A7 (solute carrier family 9 member A7)
- SOX12 (SRY-box transcription factor 12)
- STARD3 (StAR related lipid transfer domain containing 3)
- TAB1 (TGF-beta activated kinase 1 (MAP3K7) binding protein 1)
- TAF15 (TATA-box binding protein associated factor 15)
- TBC1D17 (TBC1 domain family member 17)
- TMEM121 (transmembrane protein 121)
- TPST2 (tyrosylprotein sulfotransferase 2)
- USP20 (ubiquitin specific peptidase 20)
- VASH1 (vasohibin 1)
- WFDC2 (WAP four-disulfide core domain 2)
- YY2 (YY2 transcription factor)
- ZBTB6 (zinc finger and BTB domain containing 6)
- ZNF280A (zinc finger protein 280A)
- ZNF350 (zinc finger protein 350)
- ZNF423 (zinc finger protein 423)
- ZNF428 (zinc finger protein 428)
- ZNF76 (zinc finger protein 76)
